Organism: Homo sapiens
Source: Enrichr library RNAseq Automatic GEO Signatures Human
Set type: genes differentially expressed between conditions of a GEO RNA-seq study

Up-regulated or higher (250):
ACTG1, ADAM12, ADAM19, ADAMTS1, ADGRE5, ADGRG1, AGRN, AHNAK2, ANGPTL4, ARHGAP1, ARHGDIA, ARHGEF40, ARID3A, ARID3B, ARRDC3, ATF3, ATP13A2, ATP6AP1, ATP6V0B, BCAR1, BSG, C3orf52, CALM3, CANX, CAPN15,
CAPNS1, CASTOR1, CCND1, CCND3, CD151, CDC25A, CDC25B, CDKN1A, CEMIP2, CENPB, CH507-42P11.8, CIC, CLCN7, CLIC1, CNOT12, COL18A1, CRELD2, CSF1, CTSA, CTSD, CXCL8, CYBA, CYBRD1, DCP2, DDAH2,
DDIT3, DDIT4, DDR1, DICER1, DKK3, DNAAF9, DNAJB9, DUSP1, DUSP5, DYNC2I2, EEIG1, EGLN2, EHBP1L1, EHD1, EHD2, EMP3, ENTPD7, EPG5, ESYT1, FAM3C, FASTK, FAT1, FLCN, FLNA, FLNB,
FOSL2, FTH1, FTL, GABARAP, GALNT2, GDF15, GEM, GFPT1, GNAI2, GNB2, GRINA, GRN, GTPBP2, HAS3, HBEGF, HBP1, HELZ2, HERPUD1, HES4, HIPK3, HLA-B, HM13, HMGA2, HSP90B1, HSPA5,
HSPB1, HSPG2, HYOU1, IER2, IER3, ILK, INHBA, IQGAP3, IRF7, IRF9, JUNB, KDM6B, KLF10, KLF13, KLF6, KRT15, LAMA5, LAMB2, LAMB3, LASP1, LAT2, LGALS1, LIMD2, LIMK1, LMF2,
LMNA, LRRC8A, LTBP4, MAGT1, MAP3K14, MAP7D1, MCL1, MGAT4B, MICAL1, MICAL2, MINK1, MKNK2, MYH9, MYO1C, NDRG1, NFKB2, NFKBIZ, NPC1, NR1D1, NRBP1, NT5E, NUCB1, P4HA2, P4HB, PDGFB,
PFN1, PHF1, PHF19, PITPNM1, PKD1, PKMYT1, PKN1, PLAU, PLEKHH3, PLXNA1, PLXNA3, PLXNB2, PMAIP1, PNPLA6, PNRC1, PPDPF, PPIF, PPP1R15A, PPP1R37, PSAP, PTPRJ, PYGB, RASA1, RECQL4, RHOC,
RNF213, RNH1, RNPEPL1, ROMO1, RPL28, RRAS, RRBP1, RRM2, S100A11, S100A16, S100A6, SBF1, SBNO2, SCML2, SEC61A1, SEL1L, SELENOS, SEMA4B, SEMA4C, SERPINE1, SH3BGRL3, SLC10A3, SLC12A4, SLC16A3, SLC1A5,
SLC2A4RG, SLC30A1, SLC38A7, SLC3A2, SLC4A2, SLC75A1, SLCO4A1, SMPD1, SNX8, SPHK1, SPNS1, SQSTM1, STC1, STC2, SYDE1, TAGLN2, TCIRG1, TFPI2, TGFB1, TGFBR2, TIMP1, TLN1, TM4SF19, TMBIM1, TMED9,
TMUB1, TNFRSF12A, TNFSF9, TNRC6A, TP53I13, TPRG1L, TRAF1, TRAF4, TRAM1, TRIML2, TRIOBP, TSPAN4, TSPO, TUBA1A, TUBB2A, TUBB3, UAP1L1, UBB, UBC, ULK1, VIM, WIPI1, ZFP36L1, ZNF367, ZNF512B

Down-regulated or lower (250):
ABCE1, ACACA, ACAT1, ACAT2, ADIPOR2, AK2, AKAP9, ANAPC5, ANKRD52, ANXA1, AP2B1, APEX1, ARCN1, ARHGAP29, ASPM, ATP6V1D, AXL, BCCIP, BCLAF1, BORA, BRIX1, BTF3, BUB1B, C1QBP, CAAP1,
CAPZA2, CBX3, CCNB1, CCT4, CCT5, CCT6A, CDCA7, CENPE, CENPF, CHORDC1, CLASP2, CLDN1, CLNS1A, CNBP, CNIH1, COA7, COPS7A, CPNE1, CPSF2, CSNK2A1, CTNNAL1, CTNNB1, CUL1, CYB5B, CYCS,
DARS1, DCAF13, DDX18, DDX21, DHCR24, DHX29, DIMT1, DKC1, DLAT, DLGAP5, DNAJA1, DNAJB6, DNMBP, DROSHA, EGFR, EIF2AK4, EIF2S1, EIF3M, EIF5B, EPB41L2, EPRS1, ERC1, ERGIC1, FARSB, FDFT1,
FDPS, GLO1, GMPS, GPD2, GRPEL1, GTPBP4, GTSE1, HDGF, HEATR1, HIF1A, HMGCR, HMGCS1, HMMR, HNRNPA2B1, HNRNPC, HNRNPD, HNRNPR, HNRNPUL2, HS2ST1, HSD17B12, HSP90AA1, HSPA4, HSPD1, HSPH1, HYCC1,
IARS1, IDE, IDI1, ILF2, IMPDH2, ITPRID2, KIF11, KIF14, KIF18A, KIF20B, KIF2A, KIF3B, KLHL5, KNL1, KPNA3, LDHB, LRPPRC, LRRC8B, LYAR, MATR3, MBD2, MCM4, MCM6, ME2, METAP2,
MGAT5, MRFAP1, MRPL3, MT-CO3, MT-ND3, MT-ND5, MTPN, MYO6, NAA15, NAA50, NARS1, NCAPD3, NCBP1, NEDD4L, NOLC1, NPM1, NSUN2, NUCKS1, NUCLEOLIN, NUDT21, NUP50, OAS3, OLA1, P3H2, PA2G4,
PABPC1, PAICS, PCBD1, PFN2, PGD, PIK3C2A, PLOD2, PM20D2, PNPT1, PNRC2, POLA1, POLR3G, PPA1, PRELID3B, PRNP, PSAT1, PSMA2, PSMB4, PSMD3, PTAR1, PTGES3, PXDN, QSER1, RAB7A, RACK1,
RARS1, RASAL2, RBL2, RNF40, RPA1, RPL17, RPL18, RPL22L1, RPL27A, RPS17, RPS20, RRP15, RSL1D1, SC5D, SCD, SCRN1, SEMA3C, SENP2, SEPTIN7, SERBP1, SET, SF3A3, SGO2, SLC38A1, SMARCA1,
SMC2, SMC4, SNRPD1, SQLE, SRPK1, SSB, STARD4, SYNCRIP, SZRD1, TAF1D, TARS1, TFRC, THAP12, TIMCC, TMED10, TMED8, TMEM14B, TMPO, TMX2, TNFAIP1, TOMM70, TOP1, TPX2, TRIM25, TSLIG3B,
TSR1, TTF2, TXNDC12, U2SURP, UAP1, UBXN4, USP10, VDAC1, VKORC1L1, VTA1, WDR3, WWTR1, XRCC5, XRCC6, ZC3H13, ZFP90, ZNF106, ZNF146, ZNF195, ZNF260, ZNF271P, ZNF37A, ZNF544, ZNF638, ZNF664

Set: Transcriptomics Wildtype Nsun2 T24 GSE133621 1
Study: GSE133621
